Gene set: CPC006 PC3 24H-BRD-K71726959-122.55
Species: Homo sapiens
Database: Enrichr library LINCS L1000 Chem Pert
Set type: genes differentially expressed after treatment with a drug or compound
Resource: https://clue.io/

Up-regulated or higher (13):
- JPT2 (Jupiter microtubule associated homolog 2)
- CCR9 (C-C motif chemokine receptor 9)
- COL2A1 (collagen type II alpha 1 chain)
- MTCL1 (microtubule crosslinking factor 1)
- NCR1 (natural cytotoxicity triggering receptor 1)
- SLC25A46 (solute carrier family 25 member 46)
- CRY2 (cryptochrome circadian regulator 2)
- KRT5 (keratin 5)
- ATXN10 (ataxin 10)
- INTS9 (integrator complex subunit 9)
- CUL4B (cullin 4B)
- POLR2I (RNA polymerase II subunit I)
- DKK3 (dickkopf Wnt signaling pathway inhibitor 3)

Down-regulated or lower (9):
APOF, BABAM2, BIN1, CAPNS1, CCDC81, COCH, H2BC8, POU3F2, TRIM2
